LJP009 MCF7 24H-dabrafenib-3.33
Homo sapiens, Enrichr library LINCS L1000 Chem Pert

Set type: genes differentially expressed after treatment with a drug or compound
Resource: https://clue.io/

Up-regulated or higher (61):
- ARL6IP5 (ARF like GTPase 6 interacting protein 5)
- S100P (S100 calcium binding protein P)
- RCN1 (reticulocalbin 1)
- KRT18 (keratin 18)
- TIMM17B (translocase of inner mitochondrial membrane 17B)
- GPX1 (glutathione peroxidase 1)
- ALOX5AP (arachidonate 5-lipoxygenase activating protein)
- TGFBI (transforming growth factor beta induced)
- IFITM1 (interferon induced transmembrane protein 1)
- IER3 (immediate early response 3)
- SLC30A1 (solute carrier family 30 member 1)
- VDAC1 (voltage dependent anion channel 1)
- NEBL (nebulette)
- KRT23 (keratin 23)
- TACSTD2 (tumor associated calcium signal transducer 2)
- DDIT4 (DNA damage inducible transcript 4)
- TPM4 (tropomyosin 4)
- YME1L1 (YME1 like 1 ATPase)
- CRISP3 (cysteine rich secretory protein 3)
- CLU (clusterin)
- CAPN2 (calpain 2)
- MAFF (MAF bZIP transcription factor F)
- BACE2 (beta-secretase 2)
- DUSP4 (dual specificity phosphatase 4)
- MT1X (metallothionein 1X)
- CXCL14 (C-X-C motif chemokine ligand 14)
- SCNN1A (sodium channel epithelial 1 subunit alpha)
- PIK3CA (phosphatidylinositol-4,5-bisphosphate 3-kinase catalytic subunit alpha)
- KRT7 (keratin 7)
- S100A2 (S100 calcium binding protein A2)
- HBD (hemoglobin subunit delta)
- DUSP5 (dual specificity phosphatase 5)
- CD24 (CD24 molecule)
- CD55 (CD55 molecule (Cromer blood group))
- CSTA (cystatin A)
- SLC2A1 (solute carrier family 2 member 1)
- TXN (thioredoxin)
- CENPE (centromere protein E)
- CAST (calpastatin)
- CA1 (carbonic anhydrase 1)
- PGM1 (phosphoglucomutase 1)
- ITGB5 (integrin subunit beta 5)
- DCN (decorin)
- TENT5A (terminal nucleotidyltransferase 5A)
- SSPN (sarcospan)
- YBX3 (Y-box binding protein 3)
- PIP (prolactin induced protein)
- PTGDS (prostaglandin D2 synthase)
- PCOLCE2 (procollagen C-endopeptidase enhancer 2)
- PTPRC (protein tyrosine phosphatase receptor type C)
- SERPINB1 (serpin family B member 1)
- MFAP5 (microfibril associated protein 5)
- SLPI (secretory leukocyte peptidase inhibitor)
- GAS1 (growth arrest specific 1)
- COL11A1 (collagen type XI alpha 1 chain)
- SIK1 (salt inducible kinase 1)
- NR4A2 (nuclear receptor subfamily 4 group A member 2)
- ASNS (asparagine synthetase (glutamine-hydrolyzing))
- TRIM2 (tripartite motif containing 2)
- INSM1 (INSM transcriptional repressor 1)
- FABP4 (fatty acid binding protein 4)

Down-regulated or lower (29):
- ALDH1A1 (aldehyde dehydrogenase 1 family member A1)
- ARMCX6 (armadillo repeat containing X-linked 6)
- BAX (BCL2 associated X, apoptosis regulator)
- BLNK (B cell linker)
- CCDC86 (coiled-coil domain containing 86)
- CDC25B (cell division cycle 25B)
- CEBPA (CCAAT enhancer binding protein alpha)
- CES1 (carboxylesterase 1)
- COL4A2 (collagen type IV alpha 2 chain)
- DKK3 (dickkopf Wnt signaling pathway inhibitor 3)
- DLC1 (DLC1 Rho GTPase activating protein)
- DLK1 (delta like non-canonical Notch ligand 1)
- EVL (Enah/Vasp-like)
- H2BC12 (H2B clustered histone 12)
- HEBP1 (heme binding protein 1)
- HIF1A (hypoxia inducible factor 1 subunit alpha)
- HP (haptoglobin)
- HSPA1A (heat shock protein family A (Hsp70) member 1A)
- MAF (MAF bZIP transcription factor)
- MGLL (monoglyceride lipase)
- PBX2 (PBX homeobox 2)
- POU2AF1 (POU class 2 homeobox associating factor 1)
- PRSS2 (serine protease 2)
- SFTPB (surfactant protein B)
- SLC25A14 (solute carrier family 25 member 14)
- TBX2 (T-box transcription factor 2)
- TFF3 (trefoil factor 3)
- TTC39A (tetratricopeptide repeat domain 39A)
- TYMS (thymidylate synthetase)
